K562 SORAFENIB TOSYLATE 1ΜM 24H
Homo sapiens, Enrichr library Sciplex Drug Perturbation Signatures 2025

Set type: genes differentially expressed after treatment with a drug or compound
Resource: https://jaspar.elixir.no/

Up-regulated or higher (499):
AAK1, AARS1, ABCA3, ABHD2, ABL1, ABL2, ACLY, ACTR10, ACTR2, ACVR1, ACVR2B, ADD1, ADGRB3, ADGRL1, AFF4, AGAP1, AGO2, AKAP9, ALDH1A2, ALKBH8, AMFR, ANK1, ANK3, ANKIB1, ANKRD13A,
ANKS1A, ANO10, ANP32A, ANTXR2, APLP2, AQR, ARHGAP11B, ARHGAP15, ARHGAP21, ARHGAP35, ARHGAP6, ARHGEF6, ARID1A, ARIH1, ARPP19, ASPM, ASXL1, ASXL2, ATF6, ATF7IP, ATP2B1, ATRX, ATXN2, AURKA, BAIAP2L1,
BCR, BID, BIRC6, BMPR2, BRIP1, BTAF1, BTBD7, CALN1, CAMKK2, CAMTA2, CANX, CAPN1, CBFA2T2, CBFB, CCNY, CD55, CDC42BPA, CDH12, CDK19, CDK5RAP2, CEP170, CEP350, CEP85L, CERCAM, CFAP161,
CFAP299, CHD4, CHD6, CHD9, CHML, CHST11, CHSY1, CIZ1, CLASRP, CLIP2, CMC2, CMC4, CNST, COCH, COG1, COLGALT1, COPA, COX6C, CPPED1, CRADD, CREB3L2, CREBBP, CSDE1, CSE1L, CSNK2A2,
CST3, CTDSPL, CTNNBL1, CTTN, CUL1, CUX1, DCUN1D4, DDB1, DENND1A, DENND4A, DEPDC1B, DFFA, DGKD, DHDDS, DHX29, DLG1, DLG5, DNAAF9, DNAH8, DNM1L, DST, DYM, DYRK1A, ECT2, EDEM3,
EGF, EIF3B, EIF5B, ELAVL1, ENTHD1, EPS15, ERC1, ESYT1, EVI5, EXOC3L2, EXOSC10, EZH2, FAF2, FAM13A, FAM193A, FASN, FBXO9, FBXW7, FGD6, FLNA, FLOT1, FNDC3B, FTL, GABBR1, GABRG3,
GALNT2, GALNT5, GANAB, GATAD2B, GBE1, GCN1, GDE1, GLG1, GNAS, GNB1, GNGT1, GOLGA4, GP6, GRIK1, GRTP1, GSE1, GTF2I, GTF2IRD1, GTSE1, H1-2, HADHA, HAT1, HAUS6, HBG1, HELZ,
HERC4, HEXB, HIC2, HNRNPC, HNRNPD, HOMER2, HS2ST1, HSDL2, HUWE1, IBTK, IGF2BP3, IL6ST, IP6K1, IST1, ITGA5, ITGAV, KCNC3, KDM2A, KDM2B, KDM5A, KIAA1958, KIF13A, KIF4A, KLHL18, KLHL2,
KLHL22, KMT2A, KMT2D, LARP1B, LDHB, LEMD3, LIN52, LIN54, LMBR1, LRP10, LRRC61, LSM14A, MACF1, MAD1L1, MAML2, MAN1A1, MAP2K5, MAP4, MAPKAP1, MAPKAPK2, MARCHF6, MARK2, MBNL1, MBOAT1, MED13,
MED13L, MEIOB, MELK, MFAP1, MFSD12, MGAT5, MGST3, MIA2, MIGA2, MINK1, MKLN1, MKNK2, MORC2, MORC3, MPHOSPH9, MRPS15, MRPS5, MTPAP, MYO16, MYO3B, MYO9A, MYO9B, NADK, NALF1, NCAPG2,
NCBP1, NCOA1, NCOA3, NCOA6, NCOR2, NDUFV3, NECTIN2, NETO2, NFAT5, NFATC2IP, NFE2L2, NKTR, NOP58, NPLOC4, NR2C2, NSD3, NUDC, NUP153, NUP88, NVL, OGDH, OLA1, ORAI2, OSBPL8, PAIP2,
PARD3B, PATL1, PCDHB16, PDE3B, PDIA3, PDS5A, PEX6, PHACTR2, PHF12, PHF21A, PHIP, PI4KA, PIAS1, PIGU, PIH1D1, PIK3C2A, PIP4K2A, PITHD1, PKM, PKN2, PLAGL1, PLEKHA5, PLEKHM2, PLOD3, PML,
PNISR, POGZ, POTEF, PPARGC1B, PPIP5K2, PPM1F, PPP1CC, PPP1R12A, PPP1R12C, PPP1R15B, PPP1R9B, PPP6R3, PRDX1, PRELID2, PRKCB, PRPF40A, PRR11, PRRC2C, PSMC5, PSMD5, PTBP3, PTCD3, PTP4A3, PTPRS, QKI,
R3HDM1, RAB10, RAB1A, RAB22A, RAB2A, RAB3GAP2, RAD18, RAD21, RAD52, RBBP6, RCL1, RCOR1, REEP3, RERE, RETREG3, REV1, RFX7, RHOH, RILPL2, RMDN3, RNF10, RNF149, RNF19A, RNF217, ROBO2,
RORA, RPL30, RPL37A, RPL5, RPN2, RPP14, RPS6, RPS6KC1, RSL1D1, RSRC2, RTN4, S100PBP, SAMD4A, SCAF11, SEC24A, SEC63, SENP7, SEPTIN11, SETD1B, SFMBT2, SIMC1, SIRAL2, SIRT7, SLC12A2, SLC20A2,
SLC27A5, SLC30A7, SLC35D4, SLC38A2, SLC39A11, SLC44A4, SLCO2B1, SMAD2, SMARCA4, SMARCC1, SMARCC2, SMCHD1, SMURF2, SNX14, SNX6, SNX9, SOD2, SORCS1, SORT1, SOS2, SOX6, SP3, SPATS2, SPG7, SQLE,
SQSTM1, SRRM1, SRRM2, SRSF10, SSBP3, SSH2, SSR2, ST6GAL1, STAT3, STAT5B, STAU2, STK10, STK17B, STK40, STON2, STRBP, STX3, SUMF1, SUSD1, TACC1, TAF12, TANGO2, TANGO6, TAOK3, TAX1BP1,
TBC1D5, TBC1D8, TCF12, TCF20, TECPR2, TENT2, THRB, TJP1, TLK2, TMEM156, TMEM39A, TMX1, TNIK, TNIP1, TNKS, TPR, TPST2, TPX2, TRA2A, TRIM33, TRIP4, TRPS1, TRPV2, TSPAN14, TSPAN5,
TTC28, TTF2, TUBB6, TUT4, TUT7, U2SURP, UBA2, UBAP1, UBAP2, UBE2R2, UBE3C, UBE3D, UBR3, UBR4, UBXN2A, UBXN7, UNC13D, UQCC1, USP14, USP20, VAPB, VPS13A, VPS45, VPS52, WAC,
WBP2, WDR59, WRN, WWOX, WWP1, XPR1, YES1, YIPF4, YME1L1, YWHAE, ZBTB46, ZC3H18, ZCCHC14, ZDHHC5, ZEB2, ZFAND3, ZFAND6, ZMYM4, ZNF106, ZNF143, ZNF346, ZNF609, ZNF804B, ZNRF1

Down-regulated or lower (500):
ABCC4 ABHD5 ACACA ACYP2 ADAM10 ADARB1 ADD3 AEBP2 AFF1 AFG3L2 AK1 ALKBH5 ANKRD11 ANKRD17 ANKRD28 ANXA2 ARB2A ARFGEF1 ARHGAP17 ARHGAP18 ARHGEF12 ARL5A ARL8B ASH2L ATAD5
ATG10 ATP2A3 ATP5F1C ATP6V0E1 ATXN10 B4GALT2 BCAS3 BCAT1 BFAR BICD1 BMP2K BPTF BRAF BRCA1 BRD3 BRWD3 BTBD2 CAB39 CALR CAP1 CCDC91 CD163L1 CD81 CDC14A CDC27
CDC42BPB CDC42SE2 CDK8 CELF1 CEP295 CEP85 CERS6 CFAP44 CHEK1 CLIC2 CLIC4 CLTC CMSS1 CNOT10 CNTNAP2 COA1 COG4 COG5 COL6A5 COMMD10 CPEB4 CPED1 CRLF3 CRPPA CS
CSMD1 CTBP2 CTCF CTDSPL2 CTSC DCAF10 DCAKD DDX46 DDX50 DECR1 DENND5A DGLUCY DHX30 DIS3L2 DLGAP3 DNAJC5 DNAJC7 DNM2 DOCK11 DOK7 DOT1L DPH6 DTL E2F3 EEF2K
EIF2S3 EIF3L EIF4G1 EIF5AL1 ELOVL6 ENO1 ENPP3 EPB41 EPC2 EPRS1 ERGIC1 ERI1 ERI3 ERICH1 ETNK1 EXOC6 EXT2 FAM114A1 FAM117A FAM171A1 FAM178B FAM20B FAM3C FANCD2 FAR1
FBH1 FBXL13 FBXO11 FBXW8 FDPS FDXR FER FGF13 FHIT FKBP5 FLNC FLT1 FNBP1 FNBP4 FRRS1 FUBP3 G3BP1 GABRE GAPDH GAPVD1 GART GATA3 GCFC2 GMDS GOLIM4
GOLT1A GPAT3 GPATCH8 GPC5 GPCPD1 GPHN GRAP2 GRB2 GSR GSTCD GSTK1 GTF2F1 HCFC1 HDAC1 HDAC8 HDLBP HECTD1 HIP1 HNRNPF HNRNPR HOOK3 HSP90AA1 HSPA9 HSPB1 HSPG2
ICA1 ICE2 IFNGR2 IL12RB2 IMMP2L INSIG1 IQGAP2 IREB2 ITGB1 ITGB3BP ITPRIP JMJD1C KAT6A KAT6B KCNK1 KDM3B KHDRBS1 KHSRP KIF20B KLHDC10 KLHL20 KLHL23 KLHL36 KPNB1 KRT18
LAPTM4B LATS1 LDHA LIMS1 LNX1 LOC112694756 LRBA LRCH3 LRIG1 LRP12 LTBP1 LYN MAN1A2 MAP2K1 MARCHF3 MARK3 MBD5 MCM6 MDH2 MDM2 MDN1 MECR MED12 MEF2C MEIS2
METTL16 MLEC MLLT10 MON2 MORF4L2 MRPL48 MRPS25 MRTO4 MSH2 MSH3 MSN MTHFD1L MTIF2 MTR MUSK MVD MXI1 MYO1D NAE1 NAP1L1 NARS1 NCAM2 NDC1 NDUFB9 NDUFS1
NFYC NIPBL NLK NMRAL1 NMU NOL4L NR2C1 NRDC NSMCE2 NT5C2 NUBPL NUCB1 NUCKS1 NUDT3 NUP107 NUP210 NUP214 OGA P4HA1 P4HB PA2G4 PABPC1 PARK7 PARN PCDH9
PDIA6 PDSS2 PDXK PEX26 PFN1 PGRMC2 PHC3 PHGDH PHKB PICALM PIEZO1 PIK3CB PIKFYVE PIP5K1B PITPNA PLCD1 PLOD1 POFUT4 POMP POT1 PPHLN1 PPIB PPM1B PPP1CA PRDX2
PRDX4 PRKAR2B PRKDC PRKRIP1 PRPF38B PSMB3 PSMD12 PSME4 PTK2 PTPRA PTRH2 PUM3 PUS1 PUS7 RAB11FIP1 RABGAP1L RACK1 RAPGEF2 RARS1 RASA2 RBFOX2 RBM20 RBM28 RBM33 RC3H1
RDH11 RELN REPS1 RFWD3 RHAG RHBDD1 RHOA RHOBTB3 RIC8B RNASE3 RNF138 RNF145 RNF168 RPAP1 RPL13A RPL15 RPL18 RPL19 RPL23 RPL27A RPL28 RPS12 RPS14 RPS18 RPS4X
RPS6KA5 RPS8 RSL24D1 RTN3 SAMSN1 SCAF4 SCAI SCART1 SCD SCFD2 SEC11A SEC31A SEL1L SENP1 SENP2 SEPTIN6 SERBP1 SERPINA2 SETD5 SETX SFPQ SFTPA2 SGMS1 SLA2 SLC16A1
SLC20A1 SLC25A1 SLC25A2 SLC25A21 SLC25A3 SLC25A37 SLC2A1 SLC33A1 SLC35E1 SLC35F5 SLC38A1 SLC6A8 SMC1A SON SOS1 SPG11 SPIDR SPIRE1 SPRED2 SPTLC1 SPTLC2 SRBD1 SS18L2 SSR1 STAG2
STAT5A STAU1 STX5 STXBP5 SUMO2 SUPT3H SYNCRIP SYT10 TAF1 TAF1D TAF3 TAF4 TAGLN2 TBCK TBL1XR1 TCAIM TET1 TET3 TFDP2 TFPI TFRC TGOLN2 THADA THOC1 TIAM2
TIMP1 TM9SF3 TMBIM6 TMEM117 TMEM131 TMEM245 TMEM38B TMEM50B TNFAIP8 TNPO3 TNRC6A TNRC6B TOMM20 TOP2B TRIM24 TRPC4AP TSC22D2 TSEN2 TTC1 TTC3 TTLL10 TUBB TUBGCP3 TWSG1 TXN2
TXNIP UBA1 UBAP2L UBB UBC UBE2E1 UBE2G1 UBE2G2 UBE2N UBN1 UBR1 UBR2 UBR5 UPF2 UQCRC2 URGCP USP15 USP9X UVRAG VEPH1 VPS13B VPS26A VPS72 VTA1 WASF2
WDFY2 WDR27 WDR45 WDR48 WSB1 WWP2 XPO1 XRCC2 XRCC5 YWHAG YWHAQ YY1 ZBTB11 ZBTB37 ZBTB44 ZC3HAV1 ZFPM2 ZFR ZKSCAN1 ZMYND8 ZNF124 ZNF148 ZNF175 ZNF212 ZNF251
